CPC018 PHH 24H-BRD-A40431293-10.0
Homo sapiens, Enrichr library LINCS L1000 Chem Pert

Set type: genes differentially expressed after treatment with a drug or compound
Resource: https://clue.io/

Up-regulated or higher (69):
- HSP90B1 (heat shock protein 90 beta family member 1)
- ATXN2L (ataxin 2 like)
- CHMP6 (charged multivesicular body protein 6)
- ARHGEF2 (Rho/Rac guanine nucleotide exchange factor 2)
- ZNHIT1 (zinc finger HIT-type containing 1)
- LHX1 (LIM homeobox 1)
- ZNF839 (zinc finger protein 839)
- CREB3L1 (cAMP responsive element binding protein 3 like 1)
- CDV3 (CDV3 homolog)
- DICER1 (dicer 1, ribonuclease III)
- DCTN5 (dynactin subunit 5)
- ANKRA2 (ankyrin repeat family A member 2)
- BAP1 (BRCA1 associated deubiquitinase 1)
- SMG7-AS1 (SMG7 antisense RNA 1)
- GNAI2 (G protein subunit alpha i2)
- HLA-DRA (major histocompatibility complex, class II, DR alpha)
- MELK (maternal embryonic leucine zipper kinase)
- PTK2B (protein tyrosine kinase 2 beta)
- ADAM23 (ADAM metallopeptidase domain 23)
- CORO1A (coronin 1A)
- CHST3 (carbohydrate sulfotransferase 3)
- HSPH1 (heat shock protein family H (Hsp110) member 1)
- CCND1 (cyclin D1)
- HLTF (helicase like transcription factor)
- BGN (biglycan)
- FN1 (fibronectin 1)
- ZNF93 (zinc finger protein 93)
- HEBP1 (heme binding protein 1)
- SH3BP5 (SH3 domain binding protein 5)
- LIMK2 (LIM domain kinase 2)
- UBE3B (ubiquitin protein ligase E3B)
- IPO7 (importin 7)
- ZSCAN16 (zinc finger and SCAN domain containing 16)
- POLR1HASP (POLR1H antisense, pseudogene)
- ZNF84 (zinc finger protein 84)
- MPC2 (mitochondrial pyruvate carrier 2)
- ZP2 (zona pellucida glycoprotein 2)
- EN1 (engrailed homeobox 1)
- ZNRF4 (zinc and ring finger 4)
- ZSCAN12 (zinc finger and SCAN domain containing 12)
- AP1M2 (adaptor related protein complex 1 subunit mu 2)
- ATG9A (autophagy related 9A)
- BAZ2A (bromodomain adjacent to zinc finger domain 2A)
- COL1A1 (collagen type I alpha 1 chain)
- KLHL26 (kelch like family member 26)
- ITGA4 (integrin subunit alpha 4)
- DNAJC9 (DnaJ heat shock protein family (Hsp40) member C9)
- ZZEF1 (zinc finger ZZ-type and EF-hand domain containing 1)
- BSPRY (B-box and SPRY domain containing)
- ST18 (ST18 C2H2C-type zinc finger transcription factor)
- GAPDH (glyceraldehyde-3-phosphate dehydrogenase)
- ZNF586 (zinc finger protein 586)
- ARID4B (AT-rich interaction domain 4B)
- ZYX (zyxin)
- ZRSR2 (zinc finger CCCH-type, RNA binding motif and serine/arginine rich 2)
- GUCY1B1 (guanylate cyclase 1 soluble subunit beta 1)
- HLF (HLF transcription factor, PAR bZIP family member)
- PHGDH (phosphoglycerate dehydrogenase)
- TCTN1 (tectonic family member 1)
- CD4 (CD4 molecule)
- HADHA (hydroxyacyl-CoA dehydrogenase trifunctional multienzyme complex subunit alpha)
- CMAS (cytidine monophosphate N-acetylneuraminic acid synthetase)
- ZPBP (zona pellucida binding protein)
- LYRM1 (LYR motif containing 1)
- EML3 (EMAP like 3)
- ASMTL (acetylserotonin O-methyltransferase like)
- CCHCR1 (coiled-coil alpha-helical rod protein 1)
- HNRNPH2 (heterogeneous nuclear ribonucleoprotein H2)
- EIF3G (eukaryotic translation initiation factor 3 subunit G)

Down-regulated or lower (79):
- CCZ1 (CCZ1 vacuolar protein trafficking and biogenesis associated)
- ADH5 (alcohol dehydrogenase 5 (class III), chi polypeptide)
- CHL1 (cell adhesion molecule L1 like)
- ICAM3 (intercellular adhesion molecule 3)
- ATP2A3 (ATPase sarcoplasmic/endoplasmic reticulum Ca2+ transporting 3)
- BRAP (BRCA1 associated protein)
- ATF5 (activating transcription factor 5)
- ASCL1 (achaete-scute family bHLH transcription factor 1)
- KIR3DX1 (killer cell immunoglobulin like receptor, three Ig domains X1 (pseudogene))
- CAPN1 (calpain 1)
- SERPINA6 (serpin family A member 6)
- BCL2A1 (BCL2 related protein A1)
- CDK1 (cyclin dependent kinase 1)
- HFE (homeostatic iron regulator)
- ARHGEF7 (Rho guanine nucleotide exchange factor 7)
- GABBR2 (gamma-aminobutyric acid type B receptor subunit 2)
- GM2A (ganglioside GM2 activator)
- ADAM28 (ADAM metallopeptidase domain 28)
- NAV2 (neuron navigator 2)
- NRTN (neurturin)
- DNASE2 (deoxyribonuclease 2, lysosomal)
- TGFB1 (transforming growth factor beta 1)
- ATP6V0C (ATPase H+ transporting V0 subunit c)
- ATOSB (atos homolog B)
- KCND3 (potassium voltage-gated channel subfamily D member 3)
- ARHGEF17 (Rho guanine nucleotide exchange factor 17)
- DRD1 (dopamine receptor D1)
- MAPKBP1 (mitogen-activated protein kinase binding protein 1)
- BEND5 (BEN domain containing 5)
- NRSN2 (neurensin 2)
- PIGF (phosphatidylinositol glycan anchor biosynthesis class F)
- SHTN1 (shootin 1)
- ALDH9A1 (aldehyde dehydrogenase 9 family member A1)
- PLA2G4A (phospholipase A2 group IVA)
- ASS1 (argininosuccinate synthase 1)
- LAT2 (linker for activation of T cells family member 2)
- GAD2 (glutamate decarboxylase 2)
- CACNA1I (calcium voltage-gated channel subunit alpha1 I)
- KCNG1 (potassium voltage-gated channel modifier subfamily G member 1)
- RASGRP2 (RAS guanyl releasing protein 2)
- USP14 (ubiquitin specific peptidase 14)
- EMX1 (empty spiracles homeobox 1)
- ATXN7L1 (ataxin 7 like 1)
- CRB1 (crumbs cell polarity complex component 1)
- PHKB (phosphorylase kinase regulatory subunit beta)
- CASKIN2 (CASK interacting protein 2)
- ATXN10 (ataxin 10)
- GFAP (glial fibrillary acidic protein)
- EYA2 (EYA transcriptional coactivator and phosphatase 2)
- RRN3 (RNA polymerase I transcription factor RRN3)
- ZNF821 (zinc finger protein 821)
- COQ8A (coenzyme Q8A)
- GJD2 (gap junction protein delta 2)
- B3GNT3 (UDP-GlcNAc:betaGal beta-1,3-N-acetylglucosaminyltransferase 3)
- LEPR (leptin receptor)
- GNG5 (G protein subunit gamma 5)
- DHRS7 (dehydrogenase/reductase 7)
- KPNA3 (karyopherin subunit alpha 3)
- PDPK1 (3-phosphoinositide dependent protein kinase 1)
- APOE (apolipoprotein E)
- CCL18 (C-C motif chemokine ligand 18)
- LDLR (low density lipoprotein receptor)
- OGFOD2 (2-oxoglutarate and iron dependent oxygenase domain containing 2)
- ATP2A2 (ATPase sarcoplasmic/endoplasmic reticulum Ca2+ transporting 2)
- NFIL3 (nuclear factor, interleukin 3 regulated)
- BPIFA1 (BPI fold containing family A member 1)
- BCL6 (BCL6 transcription repressor)
- COX7A2 (cytochrome c oxidase subunit 7A2)
- CD320 (CD320 molecule)
- TM9SF1 (transmembrane 9 superfamily member 1)
- QTGAL (queuosine-tRNA galactosyltransferase)
- LAIR1 (leukocyte associated immunoglobulin like receptor 1)
- C14orf93 (chromosome 14 open reading frame 93)
- ZSWIM8 (zinc finger SWIM-type containing 8)
- AKTIP (AKT interacting protein)
- PPP1R7 (protein phosphatase 1 regulatory subunit 7)
- ELAVL4 (ELAV like RNA binding protein 4)
- SNX6 (sorting nexin 6)
- CLN3 (CLN3 lysosomal/endosomal transmembrane protein, battenin)
